BACH2 KO MOUSE GSE42598 CREEDSID GENE 2778 UP
Mus musculus (genes given as human orthologs), ChEA3 benchmark signatures

Content: genes that go up after a single transcription factor is knocked out, knocked down or overexpressed (GEO study)

Genes (235):
ABTB2, ADAM3A, ADGRG5, AIF1, AKAP6, ALOX5AP, ANXA2, AP1S2, AP3M2, APOBR, APOE, APPL2, AQP11, ARAP2, ARL4C, ARPP21, ART4, ASB2, ATF6, ATP1A3, ATXN1, AXIN2, BBS12, C1QA, C1QC,
CAP2, CCDC102A, CCDC126, CCL8, CCR4, CD200R1, CD63, CD9, CELA1, CFAP74, CHST2, CISH, CLN3, CNGA1, CNTN1, CRTAP, CST7, CXCL10, CYB5D1, CYP20A1, DCBLD2, DENND4C, DENND6B, DHRS3, DNAJB7,
DNTT, DQX1, DTX3, EDARADD, EGLN3, ELOVL6, EME2, ENDOU, EPS8L1, EVI2A, EYA2, FADS2, FAM169BP, FANCI, FCER1G, FHIP1B, FHL3, FRMD4B, GARIN3, GDPD3, GEMIN2, GGT7, GLB1, GLRX, GMCL2,
GNPTG, GPNMB, GPR183, GPR83, GSR, GSTT2, GZMA, HECTD2, HEXD, IFFO2, IGF1, IL10RA, IL12RB1, IL12RB2, IL13, IL7R, IMPACT, IRF4, IZUMO1R, KLF6, KLHL4, LAD1, LAIR1, LENG8, LMO4,
LPXN, LY96, LYSMD2, LZTFL1, MAP3K5, MARVELD2, MCTP2, METAP1D, MFSD6, MIR142, MIR20A, MLIP, MS4A7, MTRF1, MYO18A, NAAA, NBEAL2, NCMAP, NDOR1, NEURL3, NR1I3, NXPE3, PADI2, PALM3, PAQR9,
PDE3B, PGM3, PGPEP1L, PHF7, PLAC8, PLAUR, PLD2, PLEKHA1, PLEKHN1, PLK3, PODNL1, PPCDC, PRR33, PRXL2C, PTCH2, PTGER4, QPCT, RAB19, RAB31, RAB4A, RABEP2, RAG1, RAG2, RALB, RAPH1,
RCBTB2, RDM1, RFLNB, RNF149, RNF19A, RNF19B, RNPEP, RORC, RPL39L, RPS13, RUNDC3B, RUNX2, S100A11, S100A2, S100A3, S100A6, S100A8, S100A9, SAP25, SASH3, SCAMP4, SDF2L1, SEC61A2, SEMA7A, SH2B1,
SH2D1A, SIAH3, SLAMF6, SLC10A6, SLC25A2, SLC37A3, SLC39A4, SLC9A9, SMCO4, SNORA21, SNORA2C, SNORA41, SNORA61, SNORA65, SNORA69, SNORA70, SNORA7A, SNORD104, SNORD14E, SNORD15B, SNORD1B, SNORD22, SNORD38A, SNORD42B, SNORD47,
SNORD49A, SNORD53, SNORD68, SNORD87, SNRPF, SNX32, SPEF2, SPIC, SPRR2E, SRGN, ST3GAL2, ST3GAL5, TAFAZZIN, TBX6, TCN2, TENT5C, TGFB3, TGIF1, THEMIS, TMEM106A, TMEM62, TMPRSS4, TONSL, TPST2, TRAT1,
TTC22, TTYH2, TUT1, TXNRD2, UAP1L1, UNKL, VAMP1, WFIKKN2, ZBTB38, ZFP69
